Gene list: Genome-Wide C-Myc-Depleted Rescued Mda-Mb-231Brm GSE106312 3
Species: Homo sapiens
Database: Enrichr library RNAseq Automatic GEO Signatures Human
Study: GSE106312
Set type: genes differentially expressed between conditions of a GEO RNA-seq study

Up-regulated or higher (250):
ABHD2, ABHD4, AC006538.4, AC023283.1, AC113404.1, ADAM8, ADGRF5, ADGRG1, AHNAK2, ALDH3A1, ALDH3B1, ALPK2, ALS2CL, ANXA6, AP003419.11, APOBEC3D, APOL6, ARHGEF40, ARHGEF5, ARL4C, ARMCX2, ARNT2, ATL1, ATP2B4, B3GNT7,
BCL2A1, BCL2L1, BHLHE40, BLVRB, BNIP3L, CALCOCO1, CAPG, CAPN11, CAPN2, CAVIN2, CCBE1, CCL2, CCNA1, CCRL2, CD22, CD74, CD82, CDA, CDH11, CH507-9B2.4, CHST15, CLDN4, COL6A1, COL6A2, COL7A1,
COL8A1, CORO2B, COXFA4L3, CPA4, CPT1A, CSPG4, CTDSP2, CXCL8, CYRIA, DCLK1, DKK1, DLG1, DMBT1, DNAH2, DOCK9, DPYSL2, DUSP1, DYSF, ECM1, EEIG2, EFEMP1, EHBP1L1, EHF, EPAS1, EPHA4,
EPHB2, ERBB2, FAM167A, FAT3, FBLN1, FBP1, FLNB, FN1, FOSL2, FOXQ1, GALNT10, GALNT5, GBP3, GNAI2, GPR161, GPX3, GSN, H2BP1, HDAC11, HID1, HIF1A, HLA-DMA, HLA-DMB, HLA-DPA1, HLA-DPB1,
HLA-DRA, HLA-DRB1, HLA-DRB3, IFIT2, IGFBP7, IL11, IL24, INHBB, IRF9, ITGA3, ITGA6, ITGB2, ITGB4, KCNQ3, KCNS3, KIFC2, KRT19, KRT8, KRT80, L1CAM, LAMB2, LAMC2, LAPTM5, LGALS1, LIF,
LIMCH1, LMO7, LRP1, LTBP1, LTBP2, LYPD6, MAGED2, MAMDC2, MBP, MCC, MELTF, MFGE8, MFSD6, MGLL, MICAL1, MISP, MLPH, MMP14, MVP, MYADM, MYH10, MYLK, MYO18A, NCF2, NDRG1,
NEO1, NEURL1B, NGEF, NMNAT2, NPAS2, NTN4, NUAK1, OAS1, OAS2, OAS3, OPTN, ORAI3, P4HA2, PDE2A, PITPNM3, PLAT, PLAU, PLB1, PLK2, PLOD2, PLPP3, PRKACA, PRSS23, PSD4, PSMB9,
PTGES, PTGS2, RAB27B, RCAN3, RETREG1, RFPL4A, RGPD6, RHOC, RIMBP3B, RNF213, ROR1, RORA, RP11-512M8.5, RP11-577H5.5, RRAS, S100A10, S100A3, S100A6, SAMD9L, SARDH, SCN5A, SCN9A, SEL1L3, SEMA3C, SEMA3F,
SERINC2, SERPINB6, SFN, SHROOM2, SLC16A6, SLC1A4, SLC37A2, SLC44A2, SLC6A9, SNAI2, SNTB1, SNX7, SOS2, SPAG1, SPDEF, SPDYE10, SPECC1, SPNS2, SRGAP2D, STAM2, STAT2, STC1, STIMATE-MUSTN1, SYNJ2, TANGO2,
TCF19, TCN2, TGFA, TGFB2, TGIF2-RAB5IF, TGM2, TIMP2, TINAGL1, TNFAIP2, TNFRSF14, TNIP1, TNNT1, TNS3, TSPAN9, TTC9, TUBA1A, UBE2L6, VIPR1, WBP1, WIPI1, WNT9A, ZBTB38, ZBTB4, ZBTB7C, ZNF641

Down-regulated or lower (250):
NDUFAB1, CFAP68, PNO1, PDE3B, SLX1B, HS6ST2, TRABD, C9orf40, RPS15A, TRIR, MEX3D, H3C13, SIVA1, MAGEA2, PUSL1, SINHCAF, SSBP4, WDR74, KLF16, TEX10, FZD8, GALNT14, STEAP1, SLC5A6, ESRRA,
MRPS2, NLN, PWWP2B, IER2, PRDX4, SLC7A5P2, GPN3, THEM4, F12, IBA57, ABHD17A, FBXO41, LIPG, STRAP, RP11-468E2.2, H3C15, CCND2, H2AX, SURF6, GTF2H2C, EIF5B, ANTKMT, GCSH, PAM16, ZNF771,
ADAT3, NDUFC1, MIF, PTCD1, MRPL41, KCNQ5, LRPPRC, TIMM44, YRDC, H2BC5, ITGB1P1, ASB13, C1orf122, KISS1, NRP2, NAF1, APRT, CTU1, TAF4B, H3C1, AMMECR1, ASPNAT, SULT1A3, ADGRV1, DAZAP1,
SFXN4, H3C12, DDT, MRPL12, FKBP4, CCDC85B, TRMT61A, NDUFS7, NME3, PDXP, PRMT3, UBE2SP1, ADAMTS6, NCS1, SPDYE9, MRPL57, ABHD16B, CNKSR2, DGKE, SRSF8, ZNF579, NFKBIB, PKD1, ELFN1, NAA25,
PDF, IMP3, RELN, EPHA3, GCFC2, TMEM186, CHCHD2, PKD1P1, ISCA1P1, MAGEA6, H2BP2, DDX49, EFNB1, MRPL4, GNB1L, ZNF598, RABAC1, RMND5A, TENM1, MT1A, NICOL1, PEX10, GEMIN5, NDUFB11, PPP1R37,
BLOC1S4, CLUH, MCRIP2, UQCC3, MRPS12, THOP1, AL589743.1, RP11-463D19.2, ZNF696, PIK3AP1, APOC1, CENPV, TFB2M, MAIP1, SCRIB, RSL1D1, LSM7, PSMG4, H3C14, RGPD5, DNPH1, CCNB1IP1, PGAM5, ARMC5, NRK,
TMPRSS9, RNF166, LRRC8B, MRPS26, CSNK1G2, ABLIM1, MYC, ZNF668, PCOLCE2, PPAN, TSSC4, TRIM9, DYRK2, RPS19BP1, H2AC20, SPDYE11, TIE1, AURKAIP1, GJA1, GALNT18, ZNF593, MZT2B, EMC6, SAMSN1, BRAT1,
PIM3, PLAAT1, GSTP1, AP3B2, NDUFAF8, SPTBN2, FERMT1, HS3ST3B1, MESP1, RBM38, HAGHL, CRLS1, TSEN54, NT5C3A, H2AC11, AL021546.6, POLR3G, PPA1, SCAND1, MZT2A, TPGS1, PRR7, PKMYT1, H4C11, USP44,
YDJC, PPP1R16A, ENDOG, ANKRD30A, SACK1A, CKB, MRM1, METRN, REX1BD, KBTBD11, CAPN15, MDN1, TSPO, POLE4, SNX18P25, SLC16A3, STRBP, HSPE1, H2AC13, H2AC19, MAGEA3, TELO2, SORD2P, CH17-431G21.1, H2AC4,
DEXI, DUSP2, RPLP2, MT1E, PDCD2L, PPARGC1B, CLPP, SCARB1, RP11-958N24.1, ZNHIT2, RNF125, EGR1, SCLY, ATAD3B, COMTD1, DUXAP9, ZNF787, CSTF3, DOHH, DCUN1D5, PCDH7, IRF2BP1, ZNF420, IER5L, RNF126
